Gene list: Downstream Atr Cin612 Hpv-Positive GSE142482 1
Species: Homo sapiens
Database: Enrichr library RNAseq Automatic GEO Signatures Human
Study: GSE142482
Set type: genes differentially expressed between conditions of a GEO RNA-seq study

Up-regulated or higher (250):
ABAT, ABHD6, ABTB3, AC007325.2, AC021106.1, ADA, ADGRG6, AMFR, AMTN, ANKRD6, ANXA8, ANXA8L1, AOC1, AP1S3, APH1B, ARHGAP22, ARHGAP6, ARPIN, ARSI, ATR, BIVM, BTBD10, C1QL3, CA11, CCDC102A,
CCN2, CD82, CDC14B, CDCA4, CDS2, CERS6, CHD3, CLCA4, CLCN1, CMTM1, CNTNAP3, CNTNAP3B, CPNE3, CREB3L4, CRIP1, CRKL, CSTPP1, CTSH, CYGB, CYP2R1, CYP2S1, CYP2U1, DDB2, DIPK1A, DLL1,
DNAAF19, DNAJB1, DOCK1, DRC11, EDARADD, EGLN1, EGR2, ELMOD2, EML4, EOGT, EPHB6, ERAP2, ERLIN1, ERLIN2, ERMAP, EVPLL, FAM131B, FAM13C, FAM181B, FAM199X, FAM219B, FANCL, FAXDC2, FBXO17, FBXW2,
FER, FOS, FOXD2, FRMD6, GALNT1, GALNT11, GATD1, GGA2, GHR, GJA1, GLT8D1, GNPTAB, GPALPP1, GPR15LG, GPR161, GPR176, GPR68, GPRASP2, GPRIN2, GPX2, GRHL2, GSPT2, GSTM1, HADH, HNRNPA1P33,
HNRNPUL1, HNRNPUL2, HOXA10, HOXA5, HOXA9, HPRT1, ICAM4, ID1, INKA2, INPPL1, IRF2BPL, ITGB6, JDP2, KAT8, KCNS3, KIAA1143, KIF13A, KIF1C, KLF13, KLHL36, LDB1, LGALS7, LPGAT1, LRP3, LTBP1,
LURAP1, LY6D, LYPD6, MACROH2A2, MAPK14, MARK1, MAVS, MBNL3, MECOM, MEGF8, METRN, MFAP2, MLLT3, MME, MMP28, MOB1A, MPP7, MRAS, MTURN, MYCL, NAB1, NGFR, NHLH2, NPNT, NRG4,
NUDT3, OCRL, P2RY1, PACSIN2, PADI3, PAIP2B, PAPSS2, PARN, PBX3, PDE8B, PFKFB3, PHLDB1, PLEKHF2, PLTP, PPM1M, PPP1R14C, PRKCD, PRX, PSAPL1, PTGR3, PTK7, PXMP4, RAB15, RAB4A, RADX,
RAPGEF4, RBMS3, RCAN3, RHOBTB3, RIPK4, RNF128, RNF130, RP11-113D6.10, RP11-177C12.1, RPL32P29, RTN2, RUFY1, RXRA, RYR1, SACK1F, SAP30L, SEC14L2, SEMA6D, SEPTIN10, SERPINA3, SERPINB13, SFT2D2, SGPP1, SIAE, SLC16A7,
SLC22A3, SLC25A1, SLC35A1, SMAD5, SMARCE1, SNCAIP, SPIDR, SPIN1, SRI, STARD13, STON1, SULF2, SULT1A1, SYK, TBC1D2B, TBL1XR1, TCFL5, TET1, TGFBI, TGFBR1, TGFBRAP1, TMCO6, TMEM98, TNFAIP2, TNIK,
TNNT1, TNS1, TRPC1, TUBBP5, TXNDC16, UBE2K, UBTD2, UNC5B, USP31, USP46, VANGL1, WBP11, WNT4, ZBTB44, ZBTB7C, ZDHHC2, ZDHHC7, ZFP37, ZFP90, ZMYND11, ZNF395, ZNF488, ZNF552, ZNF655, ZNF77

Down-regulated or lower (250):
ABCC9, AC002543.2, AC009133.22, AC234582.2, ACBD5, ACTL10, ADAR, ADAT1, ADRM1, AIFM2, AKIRIN1, ANAPC2, ANGPT2, ANKRD36B, ANKRD36C, ANKRD52, ARHGDIA, ASAH2B, ATP6V1C2, B3GAT3, BAK1, BASP1, BATF, BAZ2A, BMS1P2,
C5AR2, C8orf34, CABIN1, CACNB2, CAPN15, CCDC22, CCNK, CDC25B, CDC37L1, CDK12, CDK16, CELF2, CLPTM1, CNBD2, CORIN, CPEB3, CPNE8, CPPED1, CPTP, CRNN, CTXN1, CYB5R3, CYP2D7, CYSLTR1, DAP,
DCP2, DDI2, DDR2, DGKE, DHDDS, DIAPH1, DNAJB6, DOT1L, DPPA4, DYNC1I1, E2F3, EDC3, EFCAB3, EGFL7, EHD1, EID3, EIF1AD, EIF5A2, ELOVL4, EMC7, ENTPD2, ENTPD6, ENTPD7, EP400P1, EPN1,
FAM153CP, FAM217B, FAM218A, FBXL18, FGD6, FGFR1, FLVCR2, FMN1, FRMPD1, FRS2, FSIP2, FTH1P5, FXYD5, GET4, GGT5, GOLGA1, GPM6B, GPR180, GREM1, GSDMA, GSDMC, GTF2IP7, GXYLT1, GYG2P1, HAL,
HCAR1, HELB, HERC3, HHLA1, HMGA1P6, HRG, HYCC2, IFI30, IFNAR2, INSYN2A, IZUMO4, KALRN, KDM1B, KIAA0319, KLC1, KRTAP3-1, LARP1, LATS2, LDOC1, LIN28A, LIPH, LMLN, MAPRE2, MAPRE3, MARCO,
MCF2L2, MED19, MED8, METTL21A, MICA, MIER2, MIGA1, MIGA2, MTCL2, MTF1, MUC1, MYLK3, NAPG, NEB, NEGR1, NHLRC3, NHLRC4, NKIRAS2, NPEPPS, NPIPB4, NR6A1, OGDH, PAK4, PGM2L1, PHLPP2,
PHYHIPL, PIAS3, PLA2G4E, PLAA, PLAC8, PLBD2, PLPPR2, PODXL2, POLG, POLR2A, POM121C, POTEJ, POU5F1B, PPIAL4G, PPIF, PPP6R1, PPT2, PRDM7, PTPN12, RAB11FIP2, RAB42, RAVER1, RELL1, REXO1L1P, RFTN2,
RIMKLA, RMDN3, RNF111, RP11-124L9.1, RP11-15G8.1, RP11-15K19.2, RP11-176H8.1, RP11-226E21.4, RP11-307A17.2, RP11-438J1.1, RP11-44M6.3, RP11-646I6.3, RTKN2, SAA1, SAMD10, SAMD4B, SCAMP3, SCEL, SEC14L1, SERPINB9, SF1, SF3B4, SH3BGRL3, SH3KBP1, SLA2,
SLC16A10, SLC20A2, SLC36A1, SLIT2, SLX4, SMG1, SMG1P1, SMG1P4, SNRNP27, SP8, SPACDR, SPHK2, SPRY2, SRCIN1, SRPRA, ST8SIA5, STIMATE-MUSTN1, STING1, STX3, SULT2B1, TBC1D13, TENT4B, TET3, TGM2, TIRAP,
TMC5, TMED5, TMEM170A, TMEM33, TMEM41A, TMEM45A, TNRC18, TOGARAM2, TOP1, TRAPPC14, TUBB2A, TXNRD1, ULBP2, UNC13D, USP15, VSTM4, WASH5P, XAB2, YIF1A, YOD1, ZC3H3, ZNF281, ZNF296, ZNF716, ZNG1F
